CPC018 HT29 6H-t 0070907-10.0
Homo sapiens, Enrichr library LINCS L1000 Chem Pert

Set type: genes differentially expressed after treatment with a drug or compound
Resource: https://clue.io/

Up-regulated or higher (8):
DUT, ARHGEF6, DIAPH1, EIF5A, BCL2, LRPAP1, ARHGAP33, HLTF

Down-regulated or lower (15):
CDC14A, NPRL3, CORIN, SMNDC1, SKIC2, CEP290, HTR5A, MARS1, MSH6, PTK2B, RBKS, ATP2A3, GFPT1, NUP133, ID4
